LJP006 A549 24H-AZD-5438-0.12
Homo sapiens, Enrichr library LINCS L1000 Chem Pert

Set type: genes differentially expressed after treatment with a drug or compound
Resource: https://clue.io/

Up-regulated or higher (44):
- ADA (adenosine deaminase)
- ADAM28 (ADAM metallopeptidase domain 28)
- ADCY3 (adenylate cyclase 3)
- ADD3 (adducin 3)
- BTG2 (BTG anti-proliferation factor 2)
- CA12 (carbonic anhydrase 12)
- CAPRIN2 (caprin family member 2)
- CCL2 (C-C motif chemokine ligand 2)
- CFB (complement factor B)
- COL3A1 (collagen type III alpha 1 chain)
- COL6A1 (collagen type VI alpha 1 chain)
- CYBA (cytochrome b-245 alpha chain)
- CYP1B1 (cytochrome P450 family 1 subfamily B member 1)
- DCLK1 (doublecortin like kinase 1)
- DPYSL3 (dihydropyrimidinase like 3)
- ENTPD3 (ectonucleoside triphosphate diphosphohydrolase 3)
- ESR1 (estrogen receptor 1)
- HOMER1 (homer scaffold protein 1)
- HOOK2 (hook microtubule tethering protein 2)
- IFITM1 (interferon induced transmembrane protein 1)
- IGHD (immunoglobulin heavy constant delta)
- ITPR3 (inositol 1,4,5-trisphosphate receptor type 3)
- LOC100505650
- MREG (melanoregulin)
- NUP210 (nucleoporin 210)
- OBSL1 (obscurin like cytoskeletal adaptor 1)
- PLAGL1 (PLAG1 like zinc finger 1)
- PODXL (podocalyxin like)
- RBM34 (RNA binding motif protein 34)
- SCG5 (secretogranin V)
- SEL1L3 (SEL1L family member 3)
- SERPINA3 (serpin family A member 3)
- SERPINE2 (serpin family E member 2)
- SERPINI1 (serpin family I member 1)
- SH3YL1 (SH3 and SYLF domain containing 1)
- SLC38A1 (solute carrier family 38 member 1)
- SPON1 (spondin 1)
- SRPX (sushi repeat containing protein X-linked)
- TGFBI (transforming growth factor beta induced)
- THY1 (Thy-1 cell surface antigen)
- TIMM9 (translocase of inner mitochondrial membrane 9)
- TMEM158 (transmembrane protein 158)
- USP7 (ubiquitin specific peptidase 7)
- VCAN (versican)

Down-regulated or lower (31):
LIMCH1 HBP1 TUBA1A RHOB MEGF9 C6orf62 ZFAND5 MYLK PAPSS2 CHN2 IRS2 IGL C2CD2 RGS1 ANXA1 BNIP3L SLC38A2 SRGN AZGP1 BLOC1S1 ADI1 LCN2 NR4A2 BTG1 ACTG2
CXCR4 DAP TMSB15A LPAR6 SYNM PDGFC
